CPD003 MCF7 24H-cilnidipine-10.0
Homo sapiens, Enrichr library LINCS L1000 Chem Pert

Set type: genes differentially expressed after treatment with a drug or compound
Resource: https://clue.io/

Up-regulated or higher (36):
- ADH5 (alcohol dehydrogenase 5 (class III), chi polypeptide)
- AFF1 (ALF transcription elongation factor 1)
- ATP5MJ (ATP synthase membrane subunit j)
- BORA (BORA aurora kinase A activator)
- CALU (calumenin)
- CAPG (capping actin protein, gelsolin like)
- CSGALNACT2 (chondroitin sulfate N-acetylgalactosaminyltransferase 2)
- DDR2 (discoidin domain receptor tyrosine kinase 2)
- DDX31 (DEAD-box helicase 31)
- DNMT1 (DNA methyltransferase 1)
- EIF5A (eukaryotic translation initiation factor 5A)
- FERMT2 (FERM domain containing kindlin 2)
- FGF14 (fibroblast growth factor 14)
- FUBP1 (far upstream element binding protein 1)
- GAR1 (GAR1 ribonucleoprotein)
- GOLT1B (golgi transport 1B)
- HBB (hemoglobin subunit beta)
- HS2ST1 (heparan sulfate 2-O-sulfotransferase 1)
- IFT122 (intraflagellar transport 122)
- INTS3 (integrator complex subunit 3)
- ITGA2 (integrin subunit alpha 2)
- KAZALD1 (Kazal type serine peptidase inhibitor domain 1)
- KCND3 (potassium voltage-gated channel subfamily D member 3)
- KLHL20 (kelch like family member 20)
- LILRB3 (leukocyte immunoglobulin like receptor B3)
- MAPKBP1 (mitogen-activated protein kinase binding protein 1)
- NOC2L (NOC2 like nucleolar associated transcriptional repressor)
- PCK2 (phosphoenolpyruvate carboxykinase 2, mitochondrial)
- PTPN21 (protein tyrosine phosphatase non-receptor type 21)
- PVR (PVR cell adhesion molecule)
- RPAP1 (RNA polymerase II associated protein 1)
- SASH3 (SAM and SH3 domain containing 3)
- SMYD3 (SET and MYND domain containing 3)
- SNCA (synuclein alpha)
- TBC1D1 (TBC1 domain family member 1)
- TXNRD1 (thioredoxin reductase 1)

Down-regulated or lower (18):
- ARL2BP (ARF like GTPase 2 binding protein)
- ATOX1 (antioxidant 1 copper chaperone)
- CALCRL (calcitonin receptor like receptor)
- CASP10 (caspase 10)
- CDKL3 (cyclin dependent kinase like 3)
- CDKN1C (cyclin dependent kinase inhibitor 1C)
- CIB2 (calcium and integrin binding family member 2)
- CLTA (clathrin light chain A)
- CYLD (CYLD lysine 63 deubiquitinase)
- DDX27 (DEAD-box helicase 27)
- DOCK9 (dedicator of cytokinesis 9)
- DPF2 (double PHD fingers 2)
- HADHA (hydroxyacyl-CoA dehydrogenase trifunctional multienzyme complex subunit alpha)
- HLF (HLF transcription factor, PAR bZIP family member)
- HLTF (helicase like transcription factor)
- IFNA2 (interferon alpha 2)
- MYBL2 (MYB proto-oncogene like 2)
- NRG1 (neuregulin 1)
